Organism: Homo sapiens
Source: Enrichr library LINCS L1000 Chem Pert Consensus Sigs
Set type: genes differentially expressed after treatment with a drug or compound
Resource: https://maayanlab.cloud/sigcom-lincs/#/Download

Up-regulated or higher (248):
ANXA3 PEX10 NINL NPY NBL1 GPX3 BMP2 FAF2 TACSTD2 ALOX5AP IPO13 TG LRRC47 KCNJ16 NUDT4 SCUBE2 UBAP2 TPSAB1 VPS28 PTP4A3 RGCC TLK1 ST6GALNAC5 SERPINB9 FHIT
RNF167 SFTPB SFTPD NDUFS7 METRN CAPG NMB GPD1L ENG RAB14 UNC13B YPEL1 ELOVL5 BCL11A PMPCA CST6 CAMK1 VWA1 ALDH1A3 NAV2 AAGAB UCP2 SERPINB5 PBX3 CLDN3
SULT2B1 PRPF4 ADCY9 AKAP12 ARHGDIB SEC14L2 LYL1 ZNF423 KDM5D AK1 MSLN MAP2 CYP4B1 MAPK13 AKR1C2 PCP4 NEFH SOX11 TNFRSF12A CCDC92 NR4A2 TMBIM1 ISG15 EDF1 IFT57
LIMCH1 ALCAM F3 SPOCK2 BSPRY PMEPA1 CD93 DPEP1 PTPRE CCND2 CDS1 DNAJC16 SCG5 NUP85 GNAI1 SORBS2 MRTO4 HOMER3 MMP15 SMCO4 EPHA4 ASS1 FUCA1 CHD7 CES1
PER3 SERPINB2 FOCAD PTX3 KLHDC2 TYROBP BASP1 KLK7 TPSB2 PGC GTPBP4 GPSM2 USP3 GPRC5A MYO1B ACOX2 PHF20 GOLM1 RFC5 CCNB2 SC5D NARS2 SYBU GSDME VPREB3
PSD3 FPGS ZMYM2 USP6NL RTN1 MAPT ALOX5 PF4 SGMS1 DHRS3 UBE2C ABCC6 CLDN4 AHR ETV1 CXADR EFNB2 KAZN SMAD6 GPX1 ABAT HSD17B6 SPOCK1 GTPBP8 ANOS1
ANP32B DLX2 KRT7 ARMCX2 KANK1 STC2 FBP1 COBL KCNK3 SFTPC DACH1 NMU MAOA CAAP1 EEF1D MED16 ID3 RNASE6 GFAP PUF60 CRYAB GGT1 DUOX2 KHDRBS3 TIMP4
NEBL ICAM2 GNA11 LCMT2 TPO CCL4 DIO1 CTSH C1QL1 PLPP3 TRPM4 AZGP1 SRPX2 PC MPZL2 KLK5 COX7A1 PTPRD ADIRF SMAD1 APOC2 TMEM35A DNAJC6 P2RY2 EPB41L4B
PMP2 FERMT1 TBC1D9 ECHDC3 TTC39A LAMB3 PLAT A2M AGT ENOPH1 UCHL1 PDE4B GNB1 TREM2 KLK3 CENPU MALL VAMP8 KLHL9 CIAPIN1 GALNT7 SLC43A3 NACC2 SFTPA2 SLC39A4
ADGRL2 NRIP3 RUFY3 AUTS2 HBB TRMT5 NR1H2 TMPRSS2 CPE PLEKHJ1 PRG2 LCN2 SLC4A4 MET JCHAIN ATP6V1G1 HGH1 STMN2 CLIC3 NKX2-1 LMO3 LAPTM5 EPHB2

Down-regulated or lower (246):
AADAC, ABCA8, ACTN4, ADAM8, ADD3, ADRA2A, AMIGO2, ANGPT1, ANKRD11, ANP32E, ANXA4, ASPN, ATP10D, ATP6V1D, BAG2, BCAT1, BEX3, BICC1, BRD4, C1QTNF3, C3, CALD1, CALR, CAPN6, CAST,
CCL19, CCN1, CCR2, CCR5, CCR7, CD36, CD44, CD8A, CDC42BPB, CDO1, CEACAM7, CEBPB, CLDN10, CLEC2B, CLU, COL15A1, COL18A1, COL21A1, COL2A1, COL6A1, COPS7A, CP, CPD, CRIP2, CRISP3,
CSRP1, CXCL12, CXCL13, CXCL5, CXCL9, CYP3A5, CYTIP, DAPK1, DCBLD2, DCN, DDHD2, DDX3X, DHRS2, DLD, DLK1, DNAJB1, DUSP10, DUSP5, ECI2, ECM2, EMX2, ENPEP, ENPP1, ESR1, ETHE1,
FASN, FBLN5, FBN1, FBXL7, FGFR1, FGFR3, FKBP11, FOXO4, FXR1, GABARAPL2, GAS1, GASK1B, GATA6, GLUL, GOLGA8A, GPI, GPNMB, GPR171, GPR18, GSTA1, GZMA, GZMB, HDGFL3, HMG20B, HMOX1,
HOXC10, HOXC6, HSD11B1, HSD17B2, HSP90AA1, IFNGR1, IGFBP4, IL6R, IMPA2, INSIG1, IRF4, ISYNA1, ITM2A, KDELR1, KIAA0930, KLF5, KLHL41, KLRK1, LAMA5, LHFPL6, LRRC17, LSP1, LY6E, LZTS1, MAGEA1,
MAGEA12, MAGEA3, MAGEA6, MAN1A1, MAPKAPK2, MDFIC, MFAP5, MINK1, MITF, MMP19, MMP7, MMP9, MPDZ, MSX1, MT1G, MT1H, MT1X, MT2A, MTA1, MUC5B, MYCBP, MYCN, NANOG, NCALD, NCK1,
NHERF1, NPIPA1, NPL, NTS, NUP153, OGN, OMD, PAGE4, PCOLCE2, PDE4DIP, PDGFD, PDGFRA, PDK4, PDZK1, PGAM1, PHC1, PIK3CD, PITPNC1, PKM, PLA1A, PLS3, PLXNC1, PODXL, POLG2, PPOX,
PRAME, PRDX6, PROM1, PRR5, PRRX1, PRTN3, PWP1, RAB29, RAB9A, RAMP1, RASGRP1, RPS6KA5, RUNX3, S100A10, SCGB2A1, SEC14L1, SERPINA5, SF3A2, SFRP1, SGPP1, SH3BGRL3, SHC1, SLAMF7, SLC19A2, SLC25A1,
SLC30A1, SLC38A2, SLC38A6, SLC39A14, SLC6A15, SLC6A8, SLC7A5, SLCO4A1, SMC1A, SNAI2, SPART, SPRY2, SSH1, STATH, STC1, STK26, SUV39H1, SYT1, TCEAL9, TDO2, TFEC, TFF3, TLR4, TMEM14A, TMEM14B,
TMPRSS3, TNNT1, TOB1, TPBG, TSPAN4, TUBB6, UAP1, UBA1, UBE2S, UBQLN2, UBR7, UPK1B, VCAM1, ZBTB1, ZDHHC11, ZNF134, ZNF304, ZNF551, ZNF586, ZNF587, ZYX

Gene list: Usnic-Acid
